LJP005 MCF10A 3H-AZD-8330-0.37
Homo sapiens, Enrichr library LINCS L1000 Chem Pert

Set type: genes differentially expressed after treatment with a drug or compound
Resource: https://clue.io/

Up-regulated or higher (39):
- ABCG2 (ATP binding cassette subfamily G member 2 (JR blood group))
- AKAP12 (A-kinase anchoring protein 12)
- AKR1B1 (aldo-keto reductase family 1 member B)
- AKR1B10 (aldo-keto reductase family 1 member B10)
- AKR1C3 (aldo-keto reductase family 1 member C3)
- ALDH1A1 (aldehyde dehydrogenase 1 family member A1)
- BASP1 (brain abundant membrane attached signal protein 1)
- BTG1 (BTG anti-proliferation factor 1)
- CA12 (carbonic anhydrase 12)
- CALB1 (calbindin 1)
- CLU (clusterin)
- CREB1 (cAMP responsive element binding protein 1)
- CRYAB (crystallin alpha B)
- CSGALNACT1 (chondroitin sulfate N-acetylgalactosaminyltransferase 1)
- CXCL5 (C-X-C motif chemokine ligand 5)
- DAPK1 (death associated protein kinase 1)
- EIF1AY (eukaryotic translation initiation factor 1A Y-linked)
- FGFR3 (fibroblast growth factor receptor 3)
- HPGD (15-hydroxyprostaglandin dehydrogenase)
- IGF1R (insulin like growth factor 1 receptor)
- IL15 (interleukin 15)
- KIF5C (kinesin family member 5C)
- MAN1A1 (mannosidase alpha class 1A member 1)
- NAP1L2 (nucleosome assembly protein 1 like 2)
- P4HTM (prolyl 4-hydroxylase, transmembrane)
- PDZK1 (PDZ domain containing 1)
- PIK3R1 (phosphoinositide-3-kinase regulatory subunit 1)
- PIR (pirin)
- RARRES1 (retinoic acid receptor responder 1)
- SERPINB9 (serpin family B member 9)
- SLC1A1 (solute carrier family 1 member 1)
- SLC4A4 (solute carrier family 4 member 4)
- SYT1 (synaptotagmin 1)
- TGFBR3 (transforming growth factor beta receptor 3)
- TMEM47 (transmembrane protein 47)
- TMT1A (thiol methyltransferase 1A)
- USP6NL (USP6 N-terminal like)
- VAV3 (vav guanine nucleotide exchange factor 3)
- WWP1 (WW domain containing E3 ubiquitin protein ligase 1)

Down-regulated or lower (48):
- CBFB (core-binding factor subunit beta)
- CCL20 (C-C motif chemokine ligand 20)
- CCND1 (cyclin D1)
- CLDN3 (claudin 3)
- DLX2 (distal-less homeobox 2)
- DSP (desmoplakin)
- DUSP4 (dual specificity phosphatase 4)
- DUSP6 (dual specificity phosphatase 6)
- EGR1 (early growth response 1)
- EGR2 (early growth response 2)
- ETV5 (ETS variant transcription factor 5)
- FOSL1 (FOS like 1, AP-1 transcription factor subunit)
- G0S2 (G0/G1 switch 2)
- GEM (GTP binding protein overexpressed in skeletal muscle)
- GNA15 (G protein subunit alpha 15)
- GNAS (GNAS complex locus)
- HBEGF (heparin binding EGF like growth factor)
- HEY1 (hes related family bHLH transcription factor with YRPW motif 1)
- HK2 (hexokinase 2)
- HLA-DQB1 (major histocompatibility complex, class II, DQ beta 1)
- HMGA2 (high mobility group AT-hook 2)
- HSPA6 (heat shock protein family A (Hsp70) member 6)
- IER3 (immediate early response 3)
- LAMB3 (laminin subunit beta 3)
- LAP3 (leucine aminopeptidase 3)
- LGALS3BP (galectin 3 binding protein)
- LIF (LIF interleukin 6 family cytokine)
- MSLN (mesothelin)
- MYC (MYC proto-oncogene, bHLH transcription factor)
- NET1 (neuroepithelial cell transforming 1)
- PDE4A (phosphodiesterase 4A)
- PHLDA1 (pleckstrin homology like domain family A member 1)
- PLAT (plasminogen activator, tissue type)
- POSTN (periostin)
- PTPRO (protein tyrosine phosphatase receptor type O)
- RBP4 (retinol binding protein 4)
- RGS16 (regulator of G protein signaling 16)
- RNF130 (ring finger protein 130)
- SDC4 (syndecan 4)
- SFTPB (surfactant protein B)
- SOX9 (SRY-box transcription factor 9)
- SPRY2 (sprouty RTK signaling antagonist 2)
- SPRY4 (sprouty RTK signaling antagonist 4)
- STC1 (stanniocalcin 1)
- TACSTD2 (tumor associated calcium signal transducer 2)
- THBS2 (thrombospondin 2)
- TIMP1 (TIMP metallopeptidase inhibitor 1)
- ZFP36L1 (ZFP36 like 1 zinc finger CCCH-type)
